Organism: Homo sapiens
Source: Harmonizome dataset Tahoe Therapeutics Tahoe 100M Perturbation Atlas
Set type: drug perturbation
Association: gene-drug perturbation associations by differential expression of gene following drug perturbation
Measurement: gene expression by RNA-seq

Increased expression (100):
- ABCA1 (ATP binding cassette subfamily A member 1)
- B2M (beta-2-microglobulin)
- AKAP12 (A-kinase anchoring protein 12)
- IGFBP3 (insulin like growth factor binding protein 3)
- DLG1 (discs large MAGUK scaffold protein 1)
- TRIO (trio Rho guanine nucleotide exchange factor)
- KCNMA1 (potassium calcium-activated channel subfamily M alpha 1)
- COPA (coat protein complex I subunit alpha)
- SPARC (secreted protein acidic and cysteine rich)
- CD109 (CD109 molecule)
- RABGEF1 (RAB guanine nucleotide exchange factor 1)
- AKT3 (AKT serine/threonine kinase 3)
- SLC5A3 (solute carrier family 5 member 3)
- FNIP1 (folliculin interacting protein 1)
- IQGAP1 (IQ motif containing GTPase activating protein 1)
- PLAT (plasminogen activator, tissue type)
- ZEB1 (zinc finger E-box binding homeobox 1)
- OGA (O-GlcNAcase)
- ADAMTS6 (ADAM metallopeptidase with thrombospondin type 1 motif 6)
- DSCAM (DS cell adhesion molecule)
- ETS1 (ETS proto-oncogene 1, transcription factor)
- AUTS2 (activator of transcription and developmental regulator AUTS2)
- CYLD (CYLD lysine 63 deubiquitinase)
- OPTN (optineurin)
- SPIRE1 (spire type actin nucleation factor 1)
- ELL2 (elongation factor for RNA polymerase II 2)
- GOLGA4 (golgin A4)
- SLC39A11 (solute carrier family 39 member 11)
- MLLT10 (MLLT10 histone lysine methyltransferase DOT1L cofactor)
- HELZ (helicase with zinc finger)
- P4HA1 (prolyl 4-hydroxylase subunit alpha 1)
- MYH9 (myosin heavy chain 9)
- SUCO (SUN domain containing ossification factor)
- NAV2 (neuron navigator 2)
- PALM2AKAP2 (PALM2 and AKAP2 fusion)
- LOX (lysyl oxidase)
- NFE2L1 (NFE2 like bZIP transcription factor 1)
- TANC2 (tetratricopeptide repeat, ankyrin repeat and coiled-coil containing 2)
- FMNL2 (formin like 2)
- MMP12 (matrix metallopeptidase 12)
- ARL15 (ARF like GTPase 15)
- MTR (5-methyltetrahydrofolate-homocysteine methyltransferase)
- AKAP9 (A-kinase anchoring protein 9)
- HIP1 (huntingtin interacting protein 1)
- HIVEP2 (HIVEP zinc finger 2)
- HDAC9 (histone deacetylase 9)
- MSN (moesin)
- SH3BP5 (SH3 domain binding protein 5)
- PHC3 (polyhomeotic homolog 3)
- MMAB (metabolism of cobalamin associated B)
- CLIP2 (CAP-Gly domain containing linker protein 2)
- TTC3 (tetratricopeptide repeat domain 3)
- SIPA1L3 (signal induced proliferation associated 1 like 3)
- SCD (stearoyl-CoA desaturase)
- TAOK1 (TAO kinase 1)
- HERC4 (HECT and RLD domain containing E3 ubiquitin protein ligase 4)
- SERPINE1 (serpin family E member 1)
- NCOR2 (nuclear receptor corepressor 2)
- ITCH (itchy E3 ubiquitin protein ligase)
- APP (amyloid beta precursor protein)
- TRA2A (transformer 2 alpha homolog)
- ADAM17 (ADAM metallopeptidase domain 17)
- CD46 (CD46 molecule)
- GFPT1 (glutamine--fructose-6-phosphate transaminase 1)
- NGLY1 (N-glycanase 1)
- DST (dystonin)
- SETD5 (SET domain containing 5)
- ZBTB43 (zinc finger and BTB domain containing 43)
- GOLGA2 (golgin A2)
- APAF1 (apoptotic peptidase activating factor 1)
- TNKS (tankyrase)
- RNMT (RNA guanine-7 methyltransferase)
- DIP2C (DIP2 acetate--CoA ligase C (putative))
- PBX3 (PBX homeobox 3)
- JMJD1C (jumonji domain containing 1C)
- ABCC4 (ATP binding cassette subfamily C member 4 (PEL blood group))
- SLC22A23 (solute carrier family 22 member 23)
- DCAF6 (DDB1 and CUL4 associated factor 6)
- CCNY (cyclin Y)
- RAB18 (RAB18, member RAS oncogene family)
- ATP13A3 (ATPase 13A3)
- MAP2K1 (mitogen-activated protein kinase kinase 1)
- RAI1 (retinoic acid induced 1)
- TMSB4X (thymosin beta 4 X-linked)
- EZR (ezrin)
- MXI1 (MAX interactor 1, dimerization protein)
- DENND5A (DENN domain containing 5A)
- WDFY1 (WD repeat and FYVE domain containing 1)
- CERT1 (ceramide transporter 1)
- CYTH3 (cytohesin 3)
- MSI2 (musashi RNA binding protein 2)
- PGK1 (phosphoglycerate kinase 1)
- NFAT5 (nuclear factor of activated T cells 5)
- ZBTB7C (zinc finger and BTB domain containing 7C)
- SMG1 (SMG1 nonsense mediated mRNA decay associated PI3K related kinase)
- KMT2C (lysine methyltransferase 2C)
- MTCL1 (microtubule crosslinking factor 1)
- FAM107B (family with sequence similarity 107 member B)
- RALGPS2 (Ral GEF with PH domain and SH3 binding motif 2)
- RICTOR (RPTOR independent companion of MTOR complex 2)

Decreased expression (100):
- HSPA5 (heat shock protein family A (Hsp70) member 5)
- GAPDH (glyceraldehyde-3-phosphate dehydrogenase)
- TMSB10 (thymosin beta 10)
- DCBLD2 (discoidin, CUB and LCCL domain containing 2)
- MT2A (metallothionein 2A)
- CD44 (CD44 molecule (IN blood group))
- AHNAK (AHNAK nucleoprotein)
- S100A10 (S100 calcium binding protein A10)
- PODXL (podocalyxin like)
- LOC112694756 (uncharaterized LOC112694756)
- HSP90AA1 (heat shock protein 90 alpha family class A member 1)
- TPT1 (tumor protein, translationally-controlled 1)
- SAMD9 (sterile alpha motif domain containing 9)
- MAP1B (microtubule associated protein 1B)
- MX2 (MX dynamin like GTPase 2)
- POTEF (POTE ankyrin domain family member F)
- STAT1 (signal transducer and activator of transcription 1)
- NAV1 (neuron navigator 1)
- IFIH1 (interferon induced with helicase C domain 1)
- IFITM3 (interferon induced transmembrane protein 3)
- IFI16 (interferon gamma inducible protein 16)
- IFIT3 (interferon induced protein with tetratricopeptide repeats 3)
- MEIS2 (Meis homeobox 2)
- PARP14 (poly(ADP-ribose) polymerase family member 14)
- CCND1 (cyclin D1)
- RPL35A (ribosomal protein L35a)
- RNF213 (ring finger protein 213)
- NUCKS1 (nuclear casein kinase and cyclin dependent kinase substrate 1)
- RIGI (RNA sensor RIG-I)
- HLA-B (major histocompatibility complex, class I, B)
- HLA-C (major histocompatibility complex, class I, C)
- ANXA2 (annexin A2)
- ACTG1 (actin gamma 1)
- IFITM1 (interferon induced transmembrane protein 1)
- RPLP1 (ribosomal protein lateral stalk subunit P1)
- SLC25A37 (solute carrier family 25 member 37)
- MARCKS (myristoylated alanine rich protein kinase C substrate)
- NDRG1 (N-myc downstream regulated 1)
- COL1A2 (collagen type I alpha 2 chain)
- GNAS (GNAS complex locus)
- RSAD2 (radical S-adenosyl methionine domain containing 2)
- CDK6 (cyclin dependent kinase 6)
- RPS24 (ribosomal protein S24)
- S100A6 (S100 calcium binding protein A6)
- PRSS23 (serine protease 23)
- RPL28 (ribosomal protein L28)
- LDHA (lactate dehydrogenase A)
- PXDN (peroxidasin)
- TUBB (tubulin beta class I)
- FBN1 (fibrillin 1)
- ITGA3 (integrin subunit alpha 3)
- PTMA (prothymosin alpha)
- DIRAS3 (DIRAS family GTPase 3)
- PDIA3 (protein disulfide isomerase family A member 3)
- ZNF217 (zinc finger protein 217)
- UBC (ubiquitin C)
- ZNFX1 (zinc finger NFX1-type containing 1)
- RPL23 (ribosomal protein L23)
- ISG15 (ISG15 ubiquitin like modifier)
- TAGLN2 (transgelin 2)
- ARF1 (ARF GTPase 1)
- CAVIN1 (caveolae associated protein 1)
- RPS6 (ribosomal protein S6)
- YWHAB (tyrosine 3-monooxygenase/tryptophan 5-monooxygenase activation protein beta)
- MDM2 (MDM2 proto-oncogene)
- TUBB4B (tubulin beta 4B class IVb)
- NPR2 (natriuretic peptide receptor 2)
- PHLDA1 (pleckstrin homology like domain family A member 1)
- SLC38A1 (solute carrier family 38 member 1)
- RPLP0 (ribosomal protein lateral stalk subunit P0)
- SPATS2L (spermatogenesis associated serine rich 2 like)
- HSP90B1 (heat shock protein 90 beta family member 1)
- WARS1 (tryptophanyl-tRNA synthetase 1)
- IRF2BP2 (interferon regulatory factor 2 binding protein 2)
- HMGB1 (high mobility group box 1)
- LGALS1 (galectin 1)
- DDX60L (DExD/H-box 60 like)
- SAMD9L (sterile alpha motif domain containing 9 like)
- H3-3B (H3.3 histone B)
- THBS2 (thrombospondin 2)
- MYL12B (myosin light chain 12B)
- SMC4 (structural maintenance of chromosomes 4)
- VDAC1 (voltage dependent anion channel 1)
- RPLP2 (ribosomal protein lateral stalk subunit P2)
- S100A4 (S100 calcium binding protein A4)
- PFN1 (profilin 1)
- FTH1 (ferritin heavy chain 1)
- RRBP1 (ribosome binding protein 1)
- HSPB1 (heat shock protein family B (small) member 1)
- KLF6 (KLF transcription factor 6)
- RPL35 (ribosomal protein L35)
- IER3 (immediate early response 3)
- RPS5 (ribosomal protein S5)
- RPS19 (ribosomal protein S19)
- RPL37A (ribosomal protein L37a)
- GLIS3 (GLIS family zinc finger 3)
- ID1 (inhibitor of DNA binding 1)
- HNRNPA2B1 (heterogeneous nuclear ribonucleoprotein A2/B1)
- MKI67 (marker of proliferation Ki-67)
- FTL (ferritin light chain)

Set: Indacaterol (maleate)_A-172
Indacaterol (maleate) perturbation in A-172 cell line (Tahoe Therapeutics)
